Organism: Mus musculus
Source: Enrichr library Microbe Perturbations from GEO
Set type: genes differentially expressed after infection
Resource: http://www.ncbi.nlm.nih.gov/geo/

Up-regulated or higher (324):
1200016E24RIK, Selenoh, Acsl5, Akr1a1, Alox5ap, Apex1, Apobec3, Aprt, Arhgdia, Atf3, Atp5f1a, Atp5f1b, Atp5mc1, Atp5mc2, Atp5pd, Atp5pf, Atrip, AU020206, AW112010, B2m, Bin3, Btf3, Btg1, C1qbp, C3,
Camp, Capns1, Ccl6, Cct2, Cct6a, Cd22, Cd274, Cd47, Cd52, Cd74, Cd83, Cept1, Clec7a, Clic1, Cox4i1, Cox5a, Cox5b, Cox6b1, Cox6c, Cox7a2, Cox8a, Cst3, Ctsc, Ctss, Ctsz,
Cxcl10, Cxcl9, Cxcr5, Cyba, Cycs, Daxx, Dazap2, Ddx24, Dnajb11, Dnajc8, Dtx1, Dyrk1b, E430024C06RIK, Eef1g, Eef2, Eif3d, Eif3f, Eif3i, Eif3k, Eif4a1, Eif5a, Emc10, Eno1b, Epsti1, Fbl,
Fcer1g, Fcgr4, Gapdh, Gbp2, Gbp6, Gbp7, Gbp8, Gimap4, Gm10709, Gm12191, Gm12508, Gm16374, GM2397, Gm3579, Gm4076, Gm8225, Gstp1, Gzma, Gzmb, H2-Ab1, H2-DMa, H2-M3, H2-Oa, H2-Q6, H2-Q7,
H2-T23, H2-T22, Hck, Hint1, H2ac23, Hopx, Hprt1, Hspd1, Icosl, Idnk, Ifi203, Ifi205, Ifi27l2a, Ifi30, Ifi35, Ifi47, Ifit1, Ifit3, Ifitm1, Ifitm2, Ifitm3, Ifngr1, Igh-VJ558, Igtp, Iigp1,
Il1b, Il2rg, Irf1, Irf7, Irf8, Irf9, Irgm1, Irgm2, Isg15, Isg20, Kdm3b, Klhl26, Laptm5, Lcn2, Ldha, Lgals1, Lgals3, Lgals3bp, Lgals9, Lilrb4a, LOC100048552, LOC100503055, LOC100503721, LOC381765, Lsm4,
Lst1, Ltf, Ly6c1, Ly6a, Ly86, Lypla2, Lyz1, Lyz2, Mif, Mndal, Mpeg1, Ms4a4b, Ms4a4c, Ms4a6b, Msn, Msrb1, Mybbp1a, Myc, Myd88, Myl12b, Naca, Nampt, Ndufa1, Ndufa2, Ndufa3,
Ndufb7, Ngp, Nhp2, Nkg7, Nme1, Nme2, Nop10, Npc2, Npepl1, Npm1, Nsfl1c, Nup210, Oas1a, Oas2, Oas3, Oasl2, Ogfr, Parp14, Parp9, Pcna, Pgd, Pgls, Pim2, Plac8, Pld4,
Plec, Pml, Pnp, Pnp2, Polr2k, Pomp, Ppa1, Ppia, Prdx5, Psma2, Psma4, Psma7, Psmb10, Psmb2, Psmb4, Psmb7, Psmb8, Psmb9, Psme1, Psme2, Psmg4, Ptpn1, Ptpn18, Pycard, Ifi209,
Rac2, Rack1, Ranbp1, Rbm3, Rnaset2a, Rnf114, Rpl12, Rpl13, Rpl15, Rpl19, Rpl23, Rpl23a, Rpl24, Rpl27a, Rpl34, Rpl36, Rpl38, Rpl39, Rpl41, Rpl7a, Rplp1, Rps15a, Rps16-ps2, Rps2, Rps23,
Rps27rt, Rps28, Rps3, Rps6-ps4, Rps8, Rpsa, Rtp4, S100a11, S100a4, S100a6, S100a8, S100a9, Samhd1, Samm50, Scand1, Sdhb, Sec61g, Selenow, Septin9, Serpina3g, Serpinb1a, Sft2d1, Shisa5, Slc25a3, Slfn1,
Slfn2, Slfn4, Slfn8, Smdt1, Snhg8, Snrnp27, Snrpa, Snrpd2, Socs3, Sp100, Srgn, Srm, Stat1, Stat3, Sting1, Taldo1, Tap1, Tap2, Tapbp, Tcl1b3, Tcp1, Tfdp1, Tgfbi, Tgtp1, Themis2,
Timm23, Tkt, Tmbim6, Tmem259, Tnfrsf1a, Tomm6, Trafd1, Trim21, Trim30a, Tuba1b, Txn1, Tyrobp, U2af2, Uba52, Uba7, Ubald2, Ubc, Usp18, Vmn1r44, Wars1, Zbp1, Zdhhc8, Zfp36, Zup1

Down-regulated or lower (276):
Gramd1a, Hsp90b1, Igkv6-23, Scd1, Crlf3, Rmnd5a, Hsp90ab1, Cstf3, Paip2, Mob1a, Jchain, Adgre5, Akna, Rps19, Iglv1, Syk, Arhgdib, Srsf5, Gga2, Hnrnpa2b1, Crip1, Ppdpf, Slbp, Dgkz, H2-D1,
H3f5, Hnrnpf, Plcg2, Tpt1, Psenen, Pou2af1, Rps27a, Snrnp70, Cbfb, Rsrp1, Calm2, Snx3, Gm5526, Serinc3, Gdi2, Dnaja1, Plekha2, S1pr4, Ptprc, Rpl10a, Mir142, Smc4, Chordc1, Tent5c, Ube2n,
Tsc22d3, Gm3150, Zbtb18, Ing1, Rpl37rt, Rpl26, Ahsa1, Hvcn1, Arpc2, Zfand6, Bach2, Ly6d, Ap1b1, Sash3, Gm6402, Rgs14, Foxp1, Gdi1, Rps4x, Rps10, Arhgap45, AY036118, Cd53, Vim, Rps13,
Rpl36a, Ddx54, Mknk2, Rps14, H3f3b, Neat1, Rps18-ps6, Atp1b3, Emp3, Hmgb1, Rpl7, Rps26, LOC433053, Tcra, Gpx1, Rps11, Stk17b, Rps3a1, Adcy7, Il16, Prkcb, Cd19, Mylip, Rps5, Alas2,
Ncoa4-ps, Slc15a4, Aamp, Eif1, Ankrd44, Uqcrb, Rps7, Dgka, Rpl35, Tnks2, Rpl35a, Rpl10, BC017643, Btk, LOC630855, Eif4a2, Ccng2, Fth1, Cd55, Ubb-ps, Rasgrp2, Tm6sf1, Igkv8-30, Hbb-b1, Arhgef18,
Ms4a1, Txnip, Gm6788, Ddx5, Tra2b, Cd79b, Rpl11, Mcl1, Dynll1, Cd24a, Hsp90aa1, Calm1, Oaz1, Kmt2e, Sqstm1, Kmt2c, Zfp36l1, Igkv6-25, Hba-a2, Klf2, Rpl9, Hnrnpc, Lcp1, Prkar1a, Ltb,
Dusp2, Btg2, Hnrnph1, Hspa8, Man1a, Jak1, Nr4a1, S100a10, Fcrla, Ddx17, Rps15, Hnrnpm, Ptprcap, Rgs2, Cd48, Ube2b, Eef1b2, Ccnl2, Serp1, Yipf1, Rps24, Apoe, Cd2, Rpia, Pnrc1,
Rpl14, Ccm2, Ripor2, Il7r, Cd79a, Oaz1-ps, Gm12481, Klrd1, Rps21, Rpl3, Rplp2, Rassf1, 2700079J08Rik, Hps3, Gpbp1, Elovl5, Ptp4a2, Rpl8, Blk, Rbm39, Trir, Selenop, Tma7, Gm5805, Itpr3,
Nfatc3, 3930401B19Rik, Ndufs6, Pten, Rpl22l1, Macf1, H2-Ob, Hsph1, Tmsb4x, Ppp1r18, Fos, LOC100044627, Cers5, Ehmt2, Ets1, Arhgap4, Dnajc9, Tnfrsf13c, Fosb, Cd72, Cxcr4, Zfp622, Gm13430, Matr3, Supt4b,
Gm10335, Ier5, Bcap31, Lck, Ptma, Junb, Cnih1, Ccnl1, Arhgef1, Cdc42, Actb, Smim14, Rpa1, Gucd1, Snx2, Arpc5, H2az2, Grk2, Eef1a1, Clk1, Rpl17-ps9, Fau, Fcer2a, Rps29, Spns2,
Mbnl1, H3f3a, Hpf1, Hspa5, H2-DMb2, Ppp1ca, Tnfrsf13b, Map1lc3b, Rasa3, Map3k1, Stk38, Stt3b, BC094435, Rcsd1, Rplp0, Spib, Ero1a, Rbm5, Mat2a, Dnajb1, Rpl18, Gng5, Rabac1, Clta, Rpl31-ps12,
Ptpn6

Gene list: Plasmodium chabaudi_mouse_white blood cells (WBCs) from spleen_GDS2524_microbe:183
Study: GDS2524
